Gene list: Fenofibrate-43 mg/kg in Corn Oil-Rat-Liver-5d
Species: Rattus norvegicus
Database: Enrichr library DrugMatrix
Set type: genes differentially expressed in rat or human cells and tissues after a compound
Resource: https://ntp.niehs.nih.gov/drugmatrix/

Up-regulated or higher (305):
Psma6 Rps10 Suclg1 Acsl4 Agxt2 Enpp2 As3mt Herpud1 Sdhb Smpdl3a Nipsnap1 Epcam Proc Ehhadh Cycs Rpl6 Psme2 Pbld1 Acyp1 Cpt1b Acsl3 Akr1a1 Ndufs2 Tbca Comtd1
Ephx2 Mcrip2 Fth1 Prkd3 Taldo1 Timm10b Sds Mrps18b Pgam1 Crat Txnip Fah Ndufb11 Cops9 Mlycd Rpl32 Atp5pb Atp5po Churc1 Psma4 Rab5if UGT1A6 Cidea Pex11a Immt
SULT1C1 Acadvl Cr1l Gch1 Acadm Mrpl43 Bzw1 Lamtor2 Gnmt Gys2 Luc7l2 Cpt2 Me1 Gdi2 Ephx1 Clu Slc25a3 Lrpprc Hspe1 Aadat Hmgn1 Stap2 Ppp2r1b Atp5mc1 Btf3
Mrps25 Psmd6 Vdac2 Tmem14c Ethe1 Mat1a Atp5f1c Chchd6 Sorbs1 Ndufa3 Tnfaip1 Mrpl17 Slco1a1 Orm1 Arg1 Sap18 Bsg Rbp1 Bckdhb Sod1 Sar1b Bbs2 Ccs Hprt1 Chpt1
Acox1 Pxmp4 C1qbp Maf1 Gtf2h5 Acsl1 Rpl18 Mrpl30 Ube2b Ndufb10 Cisd1 Rps11 Amacr Tm4sf4 Tpt1 Cldn3 Ndufv2 Msrb1 Eif4a1 Atp5f1a Fbp1 Cyp2j3 Cpt1a Fmo3 Pttg1ip
Stard10 Decr1 Etfb Apoc1 Fgb Nme2 Cstb Grpel1 Hsd17b2 Hsd17b10 Psmd3 Degs1 Mtarc1 Cyp17a1 Cyp2a2 Fabp7 Tmem150a Klf15 Pdk4 Slc2a2 Cela1 Atp6v1f Bri3 Acads Lrp11
Mrps31 Rps20 Ptgr1 Timm8a1 Atp5f1d Nipsnap3a Mrpl53 Pdlim1 Mgst1 Fabp1 Usp5 Hsd17b12 Timm10 Adtrp Cyb5a Atp5mc3 Acaa1b Mrps16 Slc37a4 Retsat Ndufa10l1 Uqcrc2 Rps19 Ppp1ca Aqp7
Hadh Slc27a2 Tat Csad Dhrs1 Nlgn2 Aldh3a2 Xylb Gc Mrps35 Txn1 Cox5a Cdv3l1 Aldh6a1 Psmb4 Ndufb5 Grhpr Slc25a33 Adi1 Aig1 Prdx1 Ttc1 Icam1 Ppcs Npm1
Rpl29 Gstt3 Crot Nudt7 Mrpl27 Farsb Fh Enc1 Vnn1 Ndufs6 Serpina3n Eci3 Psmb2 Rpl39 Fads1 Snw1 Slc25a20 Hadhb Timcc Hnrnpk Prph C5h1orf50 Dhrs7 Cib1 Nifk
Plau Ndufa5 Adh4 Cdo1 Otc Psma1 Hacl1 Acat1 Ndufb8 Sdhd Abcd3 Ldha Mrps7 Rdh16 Mrpl32 Cyp3a23-3a1 Ldhal1 Vdac3 Nupr1 Tprg1l Rpl35a Psmc1 Scp2 Trappc6a Ang
Nr0b2 Cisd3 Nit2 Lamtor4 Cth Urah Prdx2 Cyp7a1 Timm23 Fam111a Uqcrh Stradb Sult1e1 Agt Cyp2c22 Micos10 Zfp354a C7h8orf82 Acadl Polr2i Tnfrsf9 Ndufs7 Pxmp2 Tmbim6 Pnpla2
Emc3 Anapc2 LOC679725 Chkb Fads2 Yipf1 Adh1c Acaa2 Atp5mf Sec11a Dhdds Vps29 Hibadh Mcee Ran Cmbl Kgd4 Ebpl Hmgb1 Popdc2 Sdf4 Trim28 Ncln Pfkfb1 C20h6orf136
Smim26 Mrps12 Tmt1a Lyplal1 Alas1

Down-regulated or lower (295):
Abat, Abcb11, Abcb6, Abcc6, Abi1, Acly, Acp2, Acss2, Adipor2, Adora3, Akr1c14, Akr1d1, Akr7a3, Alad, Alas2, Alb, Alcam, Ankrd13c, Apcs, Apoa1, Apoa2, Apoa5, Apoe, Arap1, Asgr2,
Asic3, Atf3, Atp5mc2, Atp6ap2, Avpr1a, Azgp1, Baat, Babam2, Banf1, Bkgd, Bmal1, C13h1orf115, C18h18orf32, C1qa, C1qb, C1qc, C2, C3, C4bpa, C4bpb, C9, Ca3, Canx, Capn15, Cavin3,
Ccl6, Cd14, Cd302, Cd74, Cdc50a, Cept1, Ces1c, CES5, Cfi, Chmp5, Clec4f, Clp1, Cmpk1, Comt, Copz1, Cp, Cpb2, Cpeb4, Cpn1, Csrp1, Cul3, Cxcl1, Cxcl12, Cyp1a2, Cyp2c11,
Cyp2c6, Cyp2f4, Cyp3a18, Cyp4f6, Cyp51, Dab2ip, Dcxr, Ddc, Dek, Depp1, Dgat2, Dhtkd1, Diaph1, Dio1, Dlc1, Dnase1l3, Dpp4, Dpyd, Dpys, Ebp, Eef1b2, Eif5, Enpp3, F10, F5,
Fahd2a, Fasn, Fbxw5, Fcna, Fetub, Ftcd, G0s2, G6pc1, Gadd45a, Gars1, Gbe1, Gck, Gclc, Gda, Ghdc, Glod5, Gsta2, Gstm1, Gsta3, Gucy1b2, Gusb, H1f0, Hal, Hao2, Helz2, Hmga2,
Hnrnpm, Hp, Hrg, Hsd17b6, HSD3B, Hspa5, Hspa8, Htra1, Ibsp, Idi1, Ier2, Igfbp3, Inhbe, Insig2, Isca2, Itih3, Itih4, Itm2c, Kcna2, Pnp, Lamp2, Laptm4b, Lcat, LOC100125365, LOC120101643,
LOC302085, Lrp1, Ltap1, Mag, Maob, Map2k5, Mbl1, Mgat1, Mgat4b, Mpc1, Mpnd, Mrpl15, Mrps5, Msmo1, Mtarc2, Mvd, Mvk, Nfe2l2, Notch2, Npc2, Nptxr, Nr1h4, Nrep, Nsdhl, Nt5e,
Oaf, Oas1k, Osgin1, P4hb, Pah, Papss2, Pck1, Pdia3, Pdia4, Pdia5, Pecr, Pgap6, Pgk1, Pgrmc1, Pigr, Pitpnb, Pkdcc, Pklr, Plbd2, Plpp3, Pmvk, Pnrc1, Pon1, Ppa1, Ppp1r3c,
Prdx4, Prg2, Prlr, Prodh1, Prodh2, Psmb10, Rab29, Rab38, Rack1, Rarres2, Rbm8a, Rcbtb2, Rcl1, Reln, RGD1561181, RGD1564906, RGD1565157, Rida, Rnase4, Rpl23, Rps6, Rpsa, RT1-Da, S100a9, Sc5d,
Scarb1, Sdc2, Sdf2l1, Selenof, Selenop, Selenow, Serf2, Serp1, Serpina10, Serpina11, Serpina3c, Serpina3m, Serpind1, Serping1, Serpini2, Shfl, Shmt2, Sigmar1, Skap2, Slc10a1, Slc19a2, Slc22a1, Slc22a18, Slc25a25, Slc38a2,
Slc38a3, Slc39a8, Slc6a13, Slco2b1, Slpi, Smad5, Snrnp25, Sparc, Spp2, Sptbn1, Srd5a1, Stac3, Stt3b, Sub1, Sult2a1, Sypl1, Tacr1, Tcp1, Tent2, Tln2, Tm9sf2, Tmed7, Tmed9, Tmem256, Tmem97,
Tmpo, Tram1, Tsc22d1, Tsku, Tst, Tubb4b, Ubl3, Ugdh, Ugp2, Ugt2b15, Upb1, Uso1, Vkorc1, Vps51, Vtn, Wbp1l, Xpo7, Zfp36l1, Znrf1
